Gene set: BRD-K01204681
Species: Homo sapiens
Database: Harmonizome dataset LINCS L1000 CMAP Chemical Perturbation Consensus Signatures
Set type: small molecule perturbation
Association: gene-small molecule associations by differential expression of gene following small molecule perturbation
Measurement: gene expression by L1000 assay

Increased expression (8):
SIRT3 RALGPS1 NFATC3 TRIM62 TMEM8B AMT KCNQ2 BEX3

Decreased expression (9):
- POLR2I (RNA polymerase II subunit I)
- TMEM147 (transmembrane protein 147)
- ZNF146 (zinc finger protein 146)
- COX6B1 (cytochrome c oxidase subunit 6B1)
- CAPNS1 (calpain small subunit 1)
- CAND1 (cullin associated and neddylation dissociated 1)
- TBCB (tubulin folding cofactor B)
- SDHAF1 (succinate dehydrogenase complex assembly factor 1)
- GPNMB (glycoprotein nmb)
